Genes Down-Regulated In Expression In Quadriceps Muscle Of HSALR 20B Myotonic Dystrophy Mice (MOE430A Array) GSE14691
Mus musculus, Enrichr library HDSigDB Mouse 2021

Study: GSE14691
Set type: gene signatures collected for Huntington's disease research
Resource: https://www.hdinhd.org/

Genes (628):
Aak1, Abca1, Abcc5, Abhd17c, Acad11, Acox1, Acp5, Actc1, Actn1, Actn4, Actr10, Acvr2a, Acyp1, Adamts1, Adcy9, Adgrl4, Adhfe1, Adi1, Adipoq, Adm, Aebp1, Aftph, Agtpbp1, Ahr, Ak3,
Ak4, Akap12, Akirin1, Alad, Aldh9a1, Alg3, Amd1, Amot, Amotl2, Anapc15-ps, Angptl4, Ankrd28, Ankrd44, Anxa3, Apcdd1, Aplp2, Apod, Apoe, Aqp7, Arap3, Arfgap2, Arhgap5, Arl3, Arl4a, Arsa,
Atmin, Atp13a3, Atp2a2, Atp6v0a1, Atp6v1a, Atp6v1b2, Atp8a1, Atxn2, Atxn7l1, Aurka, B2m, Bace1, Bdh1, Bmp1, Bnip3l, Bpnt2, Brap, Brix1, Btbd3, Btg1, C2cd2, C3, Cab39l, Cad, Calcrl,
Cald1, Calm1, Calm3, Camk2a, Caskin2, Casp12, Cat, Cav2, Cavin2, Cbfb, Cbr1, Cbx3, Ccdc50, Ccnd2, Ccne2, Ccnk, Ccnl2, Cd274, Cd36, Cd74, Cd82, Cdc50a, Cdh4, Cdh5, Cdkn1b,
Cdkn2c, Cebpa, Celf1, Celf2, Cep350, Cept1, Cfd, Chac1, Chad, Chm, Chp1, Chpt1, Chst1, Chst15, Cib2, Cidec, Cish, Clcn1, Cldn5, Clec14a, Clk3, Clu, Cmtm6, Cnot7, Col4a5,
Cops2, Cp, Cpeb1, Crebbp, Crebrf, Crhr2, Crim1, Crot, Csf1, Cst6, Cstf2, Ctsb, Cxcl12, Cxcl14, Cyb5a, Cyfip1, Cyp2e1, Dcph1, Dcun1d1, Ddhd2, Ddit4l, Ddx5, Dennd4c, Dkk3, Dlat,
Dnajb2, Dnajc14, Dnajc27, Dock9, Dram1, Dtna, Dtymk, Ebf1, Ebf2, Ebf3, Echdc1, Ehd2, Eif2s2, Eif4e2, Eif4ebp2, Elavl1, Elk3, Elmod3, Eloc, Elovl5, Eng, Eno1b, Enox2, Enpp5, Epb41,
Epb41l2, Epn2, Ercc6l2, Ergic2, Ets1, Evc, Exoc6, F3, Fabp4, Fads1, Fam131a, Fam43a, Fam89b, Fbln1, Fbln5, Fbxl14, Fbxw5, Fgl2, Fip1l1, Flnb, Flt1, Flywch1, Fundc1, Fundc2, G3bp1,
Gart, Gbp11, Gbp2b, Gbp7, Gdap1, Gdpd5, Ggps1, Ggta1, Ghr, Gid4, Glce, Gmfb, Gna12, Gnai1, Gng12, Gnpnat1, Gnptab, Gpatch8, Gpcpd1, Gpd1, Gpd2, Gpr137b, Gpr146, Gpr155, Gprc5c,
Gpt2, Gpx3, Grb10, Grem2, Grina, Gspt1, Gsr, Gstm4, Gstm7, Gstz1, Gucy1b1, H2az1, H6pd, Hif3a, Hipk2, Hlf, Hmg20a, Hnrnpa2b1, Homer1, Hoxa10, Hoxc6, Hoxc8, Hsd17b11, Hsd17b12, Hsd17b4,
Hspa4, Htra1, Icam2, Ide, Idh3a, Igf1, Igfbp4, Igfbp5, Ighm, Il1r1, Il6st, Iqsec1, Isoc1, Itfg1, Itgb5, Itm2c, Itprid2, Itsn1, Itsn2, Jade1, Jak1, Jpt1, Kank3, Kansl1, Kcmf1,
Kcnab1, Kcnb1, Kcnj8, Kcnk2, Kctd12, Kera, Kif1c, Kif2a, Klf3, Kmt5a, Kpna4, Krabd3, Lactb2, Lama4, Lamb1, Laptm4b, Lasp1, Lats2, Lbr, Ldhb, Leprotl1, Lgals9, Lifr, Lims2, Lin7c,
Lipe, Lmbrd1, Lmo4, Lox, Lpin1, Lpl, Lrg1, Lrp6, Lrrc20, Lta4h, Ltbp3, Macir, Macrod2, Mapk9, Marcks, Matr3, Mau2, Mbd1, Mbp, Mcam, Mccc1, Me1, Mecr, Med12, Med20,
Med22, Mef2a, Mgll, Mgst1, Mib1, Mios, Mlxipl, Mmab, Mmd, Mmut, Mpz, Mtap, Mtarc2, Mtss1, Mvb12b, Myh11, Myl9, Mylip, Mylk, Myo1c, N4bp2l1, Naa15, Nabp1, Nacc2, Nap1l1,
Narf, Ncoa1, Ncoa4, Ndrg1, Ndrg3, Nid1, Nkain1, Nlk, Nolc1, Notch3, Nphp3, Npl, Npr2, Npr3, Nr1h2, Nr2f2, Nr2f6, Nr3c1, Nrp1, Ntrk2, Nudt4, Nudt6, Nus1, Odc1, Ogfrl1,
Ogn, Orc3, Orc4, Ormdl1, Ormdl3, Ostf1, P4ha2, Pacs2, Palmd, Parp16, Parp6, Pcbp2, Pcbp4, Pcm1, Pcmtd1, Pcsk6, Pcyox1, Pdcd6ip, Pde4a, Pde4b, Pde7a, Pdlim5, Pdlim7, Pdrg1, Pds5a,
Pdxp, Pecam1, Pex11a, Pfkfb3, Phf20l1, Phka1, Pi16, Pik3r1, Pja1, Pkdcc, Pkp4, Pla2g6, Pla2g7, Plaat3, Plagl1, Plekha2, Plekhb1, Plekhb2, Plin4, Plin5, Plp1, Plpp3, Pltp, Pmepa1, Pnp,
Podxl, Polk, Ppat, Ppp1r1a, Ppp1r7, Ppp3cc, Ppp3r1, Ppp4r2, Prelp, Prkacb, Prkag2, Prkcd, Prkce, Procr, Prxl2a, Psmc6, Psmf1, Ptger3, Ptk2, Ptp4a1, Qser1, Rab21, Rad21, Rala, Ramp2,
Ran, Rarres2, Rasa1, Rasgrp2, Rbl2, Rbp7, Rbpms, Reep1, Reep5, Retn, Retsat, Rev3l, Rflnb, Rgs5, Rhbdd1, Rhobtb2, Rhoj, Ripor2, Rmdn1, Rnf11, Rnf146, Robo4, Rock2, Rpe, Rps6kb1,
Rsrc1, Rxra, Rxrg, S1pr1, Sash1, Sav1, Scara5, Scarb1, Scp2, Scpep1, Scrn3, Sel1l, Sema3c, Sema7a, Serbp1, Serinc3, Serp1, Serpinf1, Sf1, Sh3bgrl, Sh3bgrl3, Sh3kbp1, Shank3, Six2, Slc15a4,
Slc15a5, Slc16a3, Slc1a5, Slc24a3, Slc25a30, Slc25a36, Slc25a42, Slc25a51, Slc28a2b, Slc2a3, Slc35a5, Slc37a4, Slc38a4, Slc41a3, Slc43a3, Slit3, Smad2, Smad3, Smc4, Smc6, Smoc2, Smox, Sms, Sncg, Snrpd3,
Snx10, Sod2, Son, Sort1, Sox17, Sparc, Sptan1, Sra1, Srebf1, Srgn, Srsf6, Ssx2ip, St3gal2, St7l, Steap4, Strbp, Stxbp4, Styx, Sub1, Synrg, Tagln, Tapbp, Tardbp, Tasp1, Tbl1x,
Tcf15, Tcf25, Tcim, Tecpr1, Tek, Tesk1, Tgoln2, Thbd, Thumpd3, Tia1, Tiam1, Timp3, Timp4, Tinagl1, Tm4sf1, Tmcc2, Tmcc3, Tmed5, Tmem100, Tmem109, Tmem123, Tmem135, Tmem143, Tmem209, Tmem267,
Tmem37, Tmod3, Tmpo, Tnfaip2, Tns2, Top1, Tpm1, Tpp1, Tpsb2, Trib2, Trip12, Tspan12, Tspan14, Tst, Ttc7b, Ttf1, Txnip, Txnl1, Ube2d3, Ube2i, Ube3a, Ubl4a, Ubr1, Ubr3, Uckl1,
Ucp3, Uhmk1, Ulk1, Usp14, Usp34, Usp45, Usp9x, Utp6, Vamp1, Vamp7, Vasp, Vldlr, Vps35l, Vps37a, Vtn, Wnt4, Wtap, Xdh, Xrcc5, Ywhaq, Yy1, Zap70, Zfand3, Zfhx3, Zfhx4,
Znfx1, Znrf2, Zwint
